Organism: Homo sapiens
Source: Enrichr library LINCS L1000 Chem Pert
Set type: genes differentially expressed after treatment with a drug or compound
Resource: https://clue.io/

Up-regulated or higher (283):
AASS, ABCA5, ABCA6, ABCD3, ABCF2, ACAA2, ACTL7B, ACTL8, ADAM11, ADCYAP1, ADH5, ADRA2A, AGO2, AK2, AKAP8L, AKAP9, AKR1B1, AKR1C1, AKR1C3, ALDH18A1, ALDH3A1, ALDH7A1, AMDHD2, ANGPTL2, ANXA2P1,
AP2S1, APMAP, APOE, AQP1, ARHGAP28, ARHGAP33, ARHGAP35, ARHGEF17, ARID5B, ARL8B, ARMC1, ARPC4, ARSD, ASAP2, ATF1, ATG10, ATG3, ATP11A, ATP1A1, ATP2C1, ATP5F1D, ATP6V1C1, ATXN10, ATXN2L, AURKA,
BAG4, BAMBI, BAP1, BATF, BCAP29, BCL7C, BCLAF1, BIN1, BLVRB, BNC2, BRS3, BTN2A2, C11orf71, C1orf116, C2orf42, CA14, CA4, CACNG4, CACNG5, CALM1, CALU, CAPN10, CASQ1, CBFA2T2, CCDC59,
CCHCR1, CCKBR, CCL25, CCL5, CCND2, CCR9, CD44, CD6, CDC14B, CDC27, CDC40, CDK12, CDKN1C, CELF3, CEP104, CERS4, CETN1, CFH, CHCHD7, CHD8, CLDN7, CLN8, CLPB, COCH, COL1A1,
COMT, COPZ1, COPZ2, CREM, CYSLTR2, DCAF11, DCLRE1C, DDB1, DDX31, DDX54, DERA, DGCR11, DHRS12, DHRS7, DICER1, DKK3, DNAAF2, DNAH6, DNAI2, DPM2, DSC3, DSG2, DTNA, DUSP5, DYRK2,
DYSF, EDA, EFHD1, EHD3, EHHADH, EHMT1, EI24, EIF4E, ELF5, EMC7, EN1, ENPP1, EPB41L2, EPB41L3, EPHA3, EPHA7, EPOR, ERLIN1, ESR1, EZH2, FAIM, FAM174C, FBXL12, FGF5, FOXC2,
FZD3, GABRB3, GCAT, GEMIN4, GGA2, GINS2, GLP2R, GNG5, GPR107, GPR22, GREM2, GRM5, GRTP1, GTF2E2, GTF2H2B, GZMA, H2BC4, H4C4, HAVCR1, HAX1, HCFC2, HDGFL3, HEMK1, HFE, HGD,
HLA-DRA, HNF4G, HNRNPH3, HOMER2, HOXA1, HS2ST1, HTT, ICOS, IGFALS, IGHM, IL1R1, IMPG1, INKA2, IPO9, ITGB3, ITM2B, ITPR1, IVNS1ABP, JPT2, KBTBD2, KIF18B, KIF2C, KIF5C, KLHDC8A, LAP3,
LEPR, LINC00597, LOXL3, LRPAP1, LRRC14, LSM14A, MAP2K5, MAP3K7, MLN, MRPL24, NFIB, NOS3, NOTCH1, NOX1, NOX4, NPAS1, NPAS2, NPC1, NPHP4, NPM1, NPR2, NRG1, NTRK2, ODR4, OGFRL1,
P4HA2, P4HTM, PAGR1, PATJ, PCK2, PGM5, PGR, PHKB, PKP3, PNMA2, PNP, POLD4, POU3F2, PPIL2, PRCP, PRDM16, PRDX1, PRELP, PRKAG2, PSIP1, PTPRF, PWP1, RAD50, RASA1, RASL12,
RENBP, RNF167, RNGTT, SHB, SMC1A, SMNDC1, SMYD3, SORBS3, SPAG7, SYK, SZRD1, TAF1A, TAF1D, TAF6, TAFAZZIN, TAPBPL, TBC1D1, TBC1D13, TBXA2R, THEMIS2, TLR5, TMEM106C, TMEM230, TMEM97, TRAPPC3,
TRIB3, TSKU, UBE2C, UBQLN2, UTP14A, WASHC3, ZNF148, ZNF586

Down-regulated or lower (76):
GUCY1A2, PFKL, DDX3X, FASN, BIRC2, CHST3, TALDO1, B4GALT1, DHRS2, H2BC8, ATP2A3, COPB2, CDK6, EED, CHKA, GABRR2, FAM222B, SPINK2, EIF2B1, CYP2C9, ACOT8, GABRP, CYP2A7, CACNA2D1, FCMR,
GTF3A, NUS1P3, PRUNE1, DAXX, ZNF821, PUM2, GSPT1, MAPKAPK2, GAP43, ARSL, CYP2E1, DIAPH1, IARS2, PTPRK, ASGR2, ACTR5, BBS4, ARHGAP25, GZMK, KPNB1, STAT5B, IL6, ATP5MG, SNAPC3, DMAC2L,
RFX5, RECK, ARL1, IGF2R, AMOT, NRIP1, HSD17B12, TANC2, DCAF7, ASB8, CARD10, CHRNG, CRY2, SINHCAF, HOXD11, NPEPL1, CSNK2A1, HBQ1, GABPB1, FH, ZNF83, ATP6V0A2, HDLBP, ERCC5, EGFR,
COL8A1

Gene set: CPC006 PC3 6H-narciclasine-10.0
